Set: Cloxacillin (sodium)_H4
Species: Homo sapiens
Database: Harmonizome dataset Tahoe Therapeutics Tahoe 100M Perturbation Atlas
Description: Cloxacillin (sodium) perturbation in H4 cell line (Tahoe Therapeutics)
Set type: drug perturbation
Association: gene-drug perturbation associations by differential expression of gene following drug perturbation
Measurement: gene expression by RNA-seq

Increased expression (100):
IGFBP3, HSP90B1, P4HB, TTC3, VEGFA, FAM13A, BACE2, FAM219A, GBE1, SRP54, SUCO, ERO1A, GOLGB1, XKR6, ZCCHC7, C1S, HIVEP2, P4HA1, RUNX1, UBA6, SND1, PPP1R15A, ZNF841, BNIP3L, OXR1,
PIK3C2A, DTNA, HILPDA, COPA, ADM, HERC4, EDIL3, APLP2, INSIG2, PGM3, SLC2A3, MAP3K13, TMF1, HELZ, FNIP1, MLEC, SFTPA2, NRXN3, PDIA3, IGFBP5, PIAS2, KTN1, COG6, PFKFB4, SMG1,
SUPT5H, FTH1, ITGB3BP, DGKI, ESYT2, TTC17, GOLGA4, NBAS, KDM5B, ZBTB1, BNIP3, ZSWIM6, TRA2A, ARHGAP22, TP53BP1, CNOT1, RAB3GAP1, ASCC3, LRRTM4, GLS2, ANKHD1, CFAP96, SETD5, NUDCD3, MOCOS,
PDXK, PRKRIP1, PCBP2, YAP1, LINGO2, GFPT1, GYS1, GDF15, ARHGAP32, SLC41A2, NFAT5, AKAP9, SEPTIN9, MMP12, ARFGEF1, MCL1, POM121C, MTR, USP36, EYA1, SPTY2D1, CAMTA1, JARID2, PLOD2, KMT2E

Decreased expression (100):
- GAPDH (glyceraldehyde-3-phosphate dehydrogenase)
- VIM (vimentin)
- CD44 (CD44 molecule (IN blood group))
- FN1 (fibronectin 1)
- COL6A3 (collagen type VI alpha 3 chain)
- TMSB10 (thymosin beta 10)
- LDHA (lactate dehydrogenase A)
- MAP1B (microtubule associated protein 1B)
- DST (dystonin)
- MT2A (metallothionein 2A)
- TRIO (trio Rho guanine nucleotide exchange factor)
- CXCL8 (C-X-C motif chemokine ligand 8)
- SEMA3A (semaphorin 3A)
- ANXA2 (annexin A2)
- NDRG1 (N-myc downstream regulated 1)
- SBF2 (SET binding factor 2)
- NAV3 (neuron navigator 3)
- SLC7A11 (solute carrier family 7 member 11)
- PDE4D (phosphodiesterase 4D)
- TNNC1 (troponin C1, slow skeletal and cardiac type)
- MAP4K4 (mitogen-activated protein kinase kinase kinase kinase 4)
- OSMR (oncostatin M receptor)
- GARS1 (glycyl-tRNA synthetase 1)
- EGFR (epidermal growth factor receptor)
- RTN4 (reticulon 4)
- GRB10 (growth factor receptor bound protein 10)
- NAMPT (nicotinamide phosphoribosyltransferase)
- NALF1 (NALCN channel auxiliary factor 1)
- STC1 (stanniocalcin 1)
- KCNQ5 (potassium voltage-gated channel subfamily Q member 5)
- ASPH (aspartate beta-hydroxylase)
- ALCAM (activated leukocyte cell adhesion molecule)
- SEMA5A (semaphorin 5A)
- NUCKS1 (nuclear casein kinase and cyclin dependent kinase substrate 1)
- STK17A (serine/threonine kinase 17a)
- SPAG9 (sperm associated antigen 9)
- GLIS3 (GLIS family zinc finger 3)
- TFPI (tissue factor pathway inhibitor)
- PGK1 (phosphoglycerate kinase 1)
- ACTN4 (actinin alpha 4)
- FTL (ferritin light chain)
- CALM1 (calmodulin 1)
- SDK1 (sidekick cell adhesion molecule 1)
- CALM2 (calmodulin 2)
- ENO1 (enolase 1)
- TGFBI (transforming growth factor beta induced)
- PDLIM5 (PDZ and LIM domain 5)
- ANLN (anillin, actin binding protein)
- KCNMA1 (potassium calcium-activated channel subfamily M alpha 1)
- TPI1 (triosephosphate isomerase 1)
- ANKRD28 (ankyrin repeat domain 28)
- SAMD9 (sterile alpha motif domain containing 9)
- ZC3HAV1 (zinc finger CCCH-type containing, antiviral 1)
- TIMP3 (TIMP metallopeptidase inhibitor 3)
- SMC4 (structural maintenance of chromosomes 4)
- LOX (lysyl oxidase)
- VCL (vinculin)
- TPM4 (tropomyosin 4)
- FNDC3B (fibronectin type III domain containing 3B)
- EGR1 (early growth response 1)
- SMURF2 (SMAD specific E3 ubiquitin protein ligase 2)
- KYNU (kynureninase)
- EXT1 (exostosin glycosyltransferase 1)
- FBXL17 (F-box and leucine rich repeat protein 17)
- PALM2AKAP2 (PALM2 and AKAP2 fusion)
- TENM3 (teneurin transmembrane protein 3)
- PLAUR (plasminogen activator, urokinase receptor)
- ITGB1 (integrin subunit beta 1)
- INHBA (inhibin subunit beta A)
- TXNRD1 (thioredoxin reductase 1)
- RPS24 (ribosomal protein S24)
- RIGI (RNA sensor RIG-I)
- DIAPH3 (diaphanous related formin 3)
- PLCB4 (phospholipase C beta 4)
- TNS3 (tensin 3)
- SH3KBP1 (SH3 domain containing kinase binding protein 1)
- ITGA3 (integrin subunit alpha 3)
- CDK6 (cyclin dependent kinase 6)
- DDX60 (DExD/H-box helicase 60)
- FER (FER tyrosine kinase)
- EMP1 (epithelial membrane protein 1)
- ITGA2 (integrin subunit alpha 2)
- HIBADH (3-hydroxyisobutyrate dehydrogenase)
- SRGAP1 (SLIT-ROBO Rho GTPase activating protein 1)
- ARL6IP1 (ARL6 interacting reticulophagy regulator 1)
- CD55 (CD55 molecule (Cromer blood group))
- PARP14 (poly(ADP-ribose) polymerase family member 14)
- SERPINH1 (serpin family H member 1)
- NF1 (neurofibromin 1)
- SERPINE1 (serpin family E member 1)
- PARVA (parvin alpha)
- KLF6 (KLF transcription factor 6)
- LRRC49 (leucine rich repeat containing 49)
- TMSB4X (thymosin beta 4 X-linked)
- SDC4 (syndecan 4)
- LAMC1 (laminin subunit gamma 1)
- TPTE (transmembrane phosphatase with tensin homology)
- NAALADL2 (N-acetylated alpha-linked acidic dipeptidase like 2)
- RFX8 (regulatory factor X8)
- NEDD4 (NEDD4 E3 ubiquitin protein ligase)
